# NMB

Organism: Homo sapiens
Source: Harmonizome dataset CM4AI KOLF21J CRISPRi Gene Perturbation Atlas
Set type: gene perturbation
Association: gene-gene perturbation associations by differential expression of gene A following perturbation of gene B
Measurement: gene expression by RNA-seq

neuromedin B.  (NCBI Entrez Gene Database, 4828)

Increased expression (229):
PCDHAC2, RNF222, TNFRSF19, OPRL1, LRG1, KCNJ8, EBF2, TFEC, KCNK17, PDE1B, F5, RAD21L1, SLC7A9, CLRN1, TSGA13, ZGLP1, PAG1, SLC35D3, PLEKHG7, ETV2, TMEM121, FAM240C, CYP3A43, POTEI, C1orf232,
ERAS, ISM2, RPL3L, HTR6, GNLY, GJA8, SLC6A2, FGF23, MAP3K7CL, ALB, PI16, CHRNG, NPAP1, IL22RA1, HCRTR1, EPPIN, ABCG5, NOTUM, DRP2, KHDC3L, SMIM5, KCNE4, PLK5, SOWAHB, LBX2,
THRSP, C11orf87, SPINT3, TRIM15, PDYN, LGALS2, HES3, SSTR1, HORMAD2, CASP4, AIFM3, MYOM2, MPL, LOC124906892, VXN, CABCOCO1, H1-6, H2BC1, KIAA0040, AANAT, RD3, SPRR2G, PDC, ELOA2, MYMK,
H3C14, CATSPERT, SPATA31G1, OR1R1, SPMAP2L, SPMIP11, LRRC8C-DT, CPNE8-AS1, CIMAP1B, SMIM45, ABCC11, TMEM40, MYPN, CATSPERD, CLDN2, TUBA3D, C1orf87, OR2A7, ARHGDIB, SCARA5, HAAO, KLHL35, CYP3A4, BARHL1, PIWIL3,
SPATA22, LY6K, KHDC1L, SOAT2, ACE2, NPIPB8, GDF9, FGFBP1, S100G, MS4A6E, FUT6, ARHGAP20, BRDT, PHLDA2, ZNF541, BTNL2, RESP18, OR9A4, TBC1D10C, TPSB2, ITGBL1, RPA4, PCDHGB2, NUTM2D, SUN3,
CSF3R, FZD1, OR13A1, IL12A, CTRB1, ECE2, HP, TRADD, NPBWR1, CDH19, OR5B2, SLC38A8, GCGR, LY6G6D, GPR149, CCNA1, EOMES, SLC18A1, GCNT3, AMN, ARL13A, ITGA10, TRIM55, TTC9B, DRD2,
CHI3L2, ANKS4B, SVOP, SAMD5, TBX1, PRR33, ITGAD, GPT, TMEM132C, SPAG8, ADAM20, ANXA1, SSX7, MMP12, CEACAM20, MYOZ2, SLC10A5, CLEC2A, PRSS21, EPHB3, RNF138, OR6J1, ALDH8A1, RNASE6, MSANTD1,
GALNT15, RPEL1, TCF21, GH2, FEV, PARP15, LOC105378220, NMUR1, HES2, CIB4, FCAR, LRRC3, CNTN5, ZNF414, GABPB1, DSG2, ELMOD1, CSKMT, ACAD10, FERRY3, RP1L1, CHCT1, SLC51B, PAPOLB, HPF1,
GANC, PKDCC, CKM, HRK, ASB9, TCHP, OMD, ALPK3, ARMC1, NPIPB13, GRN, SULF1, ABRAXAS1, MEIOB, ZNF69, POLE2, POLL, RAVER1, C19orf81, SLC30A1, AGO4, GSK3B, SYT4, TSPAN2, GHITM,
ASB13, N4BP1, KALRN, EFNA1

Decreased expression (108):
- DIABLO (diablo IAP-binding mitochondrial protein)
- KCTD11 (potassium channel tetramerization domain containing 11)
- ADRA1D (adrenoceptor alpha 1D)
- ECT2L (epithelial cell transforming 2 like)
- GABRA1 (gamma-aminobutyric acid type A receptor subunit alpha1)
- ARID5A (AT-rich interaction domain 5A)
- SPINT4 (serine peptidase inhibitor, Kunitz type 4)
- SDSL (serine dehydratase like)
- SLCO1C1 (solute carrier organic anion transporter family member 1C1)
- DAND5 (DAN domain BMP antagonist family member 5)
- FCN3 (ficolin 3)
- TTC9 (tetratricopeptide repeat domain 9)
- GMFG (glia maturation factor gamma)
- ACP4 (acid phosphatase 4)
- GIPC3 (GIPC PDZ domain containing family member 3)
- LTB (lymphotoxin beta)
- BLNK (B cell linker)
- MEOX2 (mesenchyme homeobox 2)
- NKX3-1 (NK3 homeobox 1)
- SCN2A (sodium voltage-gated channel alpha subunit 2)
- CRB2 (crumbs cell polarity complex component 2)
- PON1 (paraoxonase 1)
- TMEM150B (transmembrane protein 150B)
- PTDSS2 (phosphatidylserine synthase 2)
- EPCIP (exosomal polycystin 1 interacting protein)
- DRD4 (dopamine receptor D4)
- CNTD1 (cyclin N-terminal domain containing 1)
- F2RL2 (coagulation factor II thrombin receptor like 2)
- GCOM1 (GCOM1, MYZAP-POLR2M combined locus)
- UTS2R (urotensin 2 receptor)
- PFN4 (profilin family member 4)
- SLC35F4 (solute carrier family 35 member F4)
- GNA13 (G protein subunit alpha 13)
- CCDC170 (coiled-coil domain containing 170)
- ELOVL4 (ELOVL fatty acid elongase 4)
- FITM2 (fat storage inducing transmembrane protein 2)
- PPP4R3A (protein phosphatase 4 regulatory subunit 3A)
- HLA-DQB1 (major histocompatibility complex, class II, DQ beta 1)
- SMG5 (SMG5 nonsense mediated mRNA decay factor)
- ZDHHC9 (zDHHC palmitoyltransferase 9)
- WRN (WRN RecQ like helicase)
- CDCA5 (cell division cycle associated 5)
- HIVEP3 (HIVEP zinc finger 3)
- SDC4 (syndecan 4)
- HLTF (helicase like transcription factor)
- PIN1 (peptidylprolyl cis/trans isomerase, NIMA-interacting 1)
- SPDYE16 (speedy/RINGO cell cycle regulator family member E16)
- ZNF630 (zinc finger protein 630)
- GTF2A2 (general transcription factor IIA subunit 2)
- LRRFIP1 (LRR binding FLII interacting protein 1)
- ZFP36L1 (ZFP36 like 1 zinc finger CCCH-type)
- LEMD1 (LEM domain containing 1)
- FRZB (frizzled related protein)
- HOGA1 (4-hydroxy-2-oxoglutarate aldolase 1)
- GAS2 (growth arrest specific 2)
- NMB (neuromedin B)
- FLT4 (fms related receptor tyrosine kinase 4)
- MAP1LC3A (microtubule associated protein 1 light chain 3 alpha)
- CDK5 (cyclin dependent kinase 5)
- MTOR (mechanistic target of rapamycin kinase)
- GHR (growth hormone receptor)
- MAFF (MAF bZIP transcription factor F)
- WIF1 (Wnt inhibitory factor 1)
- ZNF233 (zinc finger protein 233)
- QARS1 (glutaminyl-tRNA synthetase 1)
- GFER (growth factor, augmenter of liver regeneration)
- SAMD13 (sterile alpha motif domain containing 13)
- NAE1 (NEDD8 activating enzyme E1 subunit 1)
- DLGAP2 (DLG associated protein 2)
- OTUD6B (OTU deubiquitinase 6B)
- HTR3A (5-hydroxytryptamine receptor 3A)
- IFT70A (intraflagellar transport 70A)
- ABT1 (activator of basal transcription 1)
- CYP4Z1 (cytochrome P450 family 4 subfamily Z member 1)
- CCDC183 (coiled-coil domain containing 183)
- GLIPR1L2 (GLIPR1 like 2)
- NR4A2 (nuclear receptor subfamily 4 group A member 2)
- TERB1 (telomere repeat binding bouquet formation protein 1)
- ABCC2 (ATP binding cassette subfamily C member 2)
- ZNF747 (zinc finger protein 747)
- NCF2 (neutrophil cytosolic factor 2)
- CYGB (cytoglobin)
- NBPF20 (NBPF member 20)
- SPATA21 (spermatogenesis associated 21)
- DUSP23 (dual specificity phosphatase 23)
- TNK2 (tyrosine kinase non receptor 2)
- MTHFR (methylenetetrahydrofolate reductase)
- HMGN5 (high mobility group nucleosome binding domain 5)
- MON1A (MON1 vesicular trafficking associated A)
- CDK4 (cyclin dependent kinase 4)
- DHDDS (dehydrodolichyl diphosphate synthase subunit)
- LUC7L3 (LUC7 like 3 pre-mRNA splicing factor)
- ZNRD2 (zinc ribbon domain containing 2)
- SCG3 (secretogranin III)
- RGL2 (ral guanine nucleotide dissociation stimulator like 2)
- KCNN2 (potassium calcium-activated channel subfamily N member 2)
- DGKE (diacylglycerol kinase epsilon)
- SLC14A2 (solute carrier family 14 member 2)
- ASPN (asporin)
- ZNF564 (zinc finger protein 564)
- HDAC9 (histone deacetylase 9)
- SLC39A1 (solute carrier family 39 member 1)
- IDH1 (isocitrate dehydrogenase (NADP(+)) 1)
- RABL2B (RAB, member of RAS oncogene family like 2B)
- MPP2 (MAGUK p55 scaffold protein 2)
- TACR1 (tachykinin receptor 1)
- FDXR (ferredoxin reductase)
- RADIL (Rap associating with DIL domain)
